Organism: Homo sapiens
Source: Harmonizome dataset Tahoe Therapeutics Tahoe 100M Perturbation Atlas
Set type: drug perturbation
Association: gene-drug perturbation associations by differential expression of gene following drug perturbation
Measurement: gene expression by RNA-seq

Increased expression (100):
B2M, HLA-B, CALR, FTH1, ARGLU1, SRRM2, PTMA, MLPH, DDX17, PCK1, HLA-C, IGF1R, IFI6, MUC13, MBNL2, TRERF1, ZKSCAN1, LCN2, ZMYND8, TSC22D1, EGLN3, VEGFA, PARP4, TAF15, QSOX1,
TMSB4X, MPHOSPH8, BICRAL, CMIP, MYH9, DHRS3, APOL1, P4HB, POLR2A, ZC3H13, GNPDA1, UBR2, SFTPA2, TBC1D22A, HLA-A, DSCAML1, MAP3K1, CDK5RAP3, KIF16B, GRIN2B, PADI1, STYXL2, ARHGEF10L, NCOR2, FHIP1A,
OARD1, EEF2, GSDMB, SESTD1, SMAD3, SAMD4A, ERBB3, SLC22A23, ADAR, NEDD9, RPL7A, RNF213, TSPAN3, GFPT1, MUC20, ZNF148, SLC16A3, SH3PXD2A, CHD3, RRM2, TPCN1, DDIT4, TMCC1, EIF4B, CGN,
LYZ, COPG1, GOLGA2, APOL2, SF3B1, PPARGC1A, LUC7L3, TBPL1, MYO10, UBAC2, HELZ, PFKP, TMED9, PTPRJ, SUPT5H, PRPF8, KLF5, RPL37A, PTPRF, ITCH, BAZ2A, EIF3A, RPL23, GRK3, TMED2

Decreased expression (100):
MACC1, VCL, MYO1E, LMO7, HSPA5, EGR1, NCKAP5, SLC12A2, TJP1, LOC102724023, EZR, SNTB1, ZBTB20, VMP1, GCLC, GMDS, AREG, ERO1A, PLSCR1, RHOBTB3, NAALADL2, EFNB2, ERRFI1, TNFRSF10B, STAT3,
ASPH, RUNX1, PDIA3, RIGI, SPATA13, TNFRSF21, BAIAP2L1, PLCB1, CATSPERB, ZSWIM6, PERP, ERN1, SP100, CTNNB1, SCD, ANXA2, PCCA, FHIT, PTBP3, SEC31A, EPS8, MAN1A1, ABLIM1, PDE4D, FOS,
INTS6, PATJ, EPHB2, XAF1, FOXP1, ITGA6, GAREM1, SPTBN1, SQSTM1, SBF2, VPS13B, TMEM62, WWOX, NF1, EREG, LRCH1, SYNE2, DIAPH2, PIBF1, STK24, PHLDA1, RSAD2, ENOX1, SIPA1L2, DDIT3,
EXOC4, STAT1, TSC22D2, CYP3A5, KLF6, MEIS2, S100A10, JUN, SLC7A1, DSTN, NCOA7, RPL7L1, FNDC3B, GAPDH, NABP1, BTBD9, HS2ST1, SLC7A11, RDH10, MACROD2, BLZF1, UGDH, UBE2B, FHL2, ARIH1

Gene list: Topotecan (hydrochloride)_COLO 205
Topotecan (hydrochloride) perturbation in COLO 205 cell line (Tahoe Therapeutics)
